Set: CPC008 HT29 6H-mls-0454558.0001-10.0
Species: Homo sapiens
Database: Enrichr library LINCS L1000 Chem Pert
Set type: genes differentially expressed after treatment with a drug or compound
Resource: https://clue.io/

Up-regulated or higher (4):
- AKR1C1 (aldo-keto reductase family 1 member C1)
- CLINT1 (clathrin interactor 1)
- CORIN (corin, serine peptidase)
- SMARCD2 (SWI/SNF related BAF chromatin remodeling complex subunit D2)

Down-regulated or lower (15):
IMPDH1, MAPRE3, NRIP3, HUS1, WASHC3, TM4SF1, KDM3A, CYP51A1, CEP97, GFAP, HUNK, ARID4B, KTN1, OR10J1, COL4A3
